Gene set: BRD-K92967681
Species: Homo sapiens
Database: Harmonizome dataset LINCS L1000 CMAP Chemical Perturbation Consensus Signatures
Set type: small molecule perturbation
Association: gene-small molecule associations by differential expression of gene following small molecule perturbation
Measurement: gene expression by L1000 assay

Increased expression (87):
- LPCAT3 (lysophosphatidylcholine acyltransferase 3)
- KRT3 (keratin 3)
- MAP2K1 (mitogen-activated protein kinase kinase 1)
- DYNC1I2 (dynein cytoplasmic 1 intermediate chain 2)
- IREB2 (iron responsive element binding protein 2)
- GP1BB (glycoprotein Ib platelet subunit beta)
- PSMF1 (proteasome inhibitor subunit 1)
- NR1H4 (nuclear receptor subfamily 1 group H member 4)
- MARCO (macrophage receptor with collagenous structure)
- SERPINB7 (serpin family B member 7)
- IPPK (inositol-pentakisphosphate 2-kinase)
- SEC61B (SEC61 translocon subunit beta)
- GJC2 (gap junction protein gamma 2)
- DCSTAMP (dendrocyte expressed seven transmembrane protein)
- SLC30A3 (solute carrier family 30 member 3)
- F11 (coagulation factor XI)
- PRKACG (protein kinase cAMP-activated catalytic subunit gamma)
- FKBP15 (FKBP prolyl isomerase family member 15)
- CEBPD (CCAAT enhancer binding protein delta)
- ZNF395 (zinc finger protein 395)
- SPTLC1 (serine palmitoyltransferase long chain base subunit 1)
- ODAD2 (outer dynein arm docking complex subunit 2)
- CDIP1 (cell death inducing p53 target 1)
- DGCR6L (DiGeorge syndrome critical region gene 6 like)
- FAM182A (family with sequence similarity 182 member A)
- FCHO1 (FCH and mu domain containing endocytic adaptor 1)
- CDC42 (cell division cycle 42)
- HOXC6 (homeobox C6)
- PPARG (peroxisome proliferator activated receptor gamma)
- EI24 (EI24 autophagy associated transmembrane protein)
- MPPED1 (metallophosphoesterase domain containing 1)
- HAMP (hepcidin antimicrobial peptide)
- OTOR (otoraplin)
- MSI1 (musashi RNA binding protein 1)
- SSTR3 (somatostatin receptor 3)
- ACAT2 (acetyl-CoA acetyltransferase 2)
- VRTN (vertebrae development associated)
- DDX25 (DEAD-box helicase 25)
- COXFA4L2 (cytochrome c oxidase hypoxia associated subunit FA4L2)
- ARPC3 (actin related protein 2/3 complex subunit 3)
- SPEG (striated muscle enriched protein kinase)
- KISS1 (KiSS-1 metastasis suppressor)
- RPS29 (ribosomal protein S29)
- CYP2C18 (cytochrome P450 family 2 subfamily C member 18)
- SYK (spleen associated tyrosine kinase)
- RGS19 (regulator of G protein signaling 19)
- GLP1R (glucagon like peptide 1 receptor)
- CHRNG (cholinergic receptor nicotinic gamma subunit)
- CNPY4 (canopy FGF signaling regulator 4)
- SAMD14 (sterile alpha motif domain containing 14)
- SAP30 (Sin3A associated protein 30)
- TMEM53 (transmembrane protein 53)
- GATA2 (GATA binding protein 2)
- HEBP2 (heme binding protein 2)
- RNF128 (ring finger protein 128)
- CD1D (CD1d molecule)
- SLC11A1 (solute carrier family 11 member 1)
- SDC2 (syndecan 2)
- IFNA17 (interferon alpha 17)
- ANKRD1 (ankyrin repeat domain 1)
- SH3GLB1 (SH3 domain containing GRB2 like, endophilin B1)
- TMEM45A (transmembrane protein 45A)
- TERT (telomerase reverse transcriptase)
- SEPTIN2 (septin 2)
- PCDHGB6 (protocadherin gamma subfamily B, 6)
- CT62 (cancer/testis associated 62)
- EIF3H (eukaryotic translation initiation factor 3 subunit H)
- EFNA5 (ephrin A5)
- KLK5 (kallikrein related peptidase 5)
- SLC6A11 (solute carrier family 6 member 11)
- MCUB (mitochondrial calcium uniporter dominant negative subunit beta)
- ANGPTL4 (angiopoietin like 4)
- CEBPE (CCAAT enhancer binding protein epsilon)
- NIPAL2 (NIPA like domain containing 2)
- FSHB (follicle stimulating hormone subunit beta)
- LILRA2 (leukocyte immunoglobulin like receptor A2)
- VIP (vasoactive intestinal peptide)
- DRD1 (dopamine receptor D1)
- ATRN (attractin)
- PCDHA10 (protocadherin alpha 10)
- ULBP2 (UL16 binding protein 2)
- SHB (SH2 domain containing adaptor protein B)
- OLA1 (Obg like ATPase 1)
- DPYD (dihydropyrimidine dehydrogenase)
- INSRR (insulin receptor related receptor)
- GLTP (glycolipid transfer protein)
- ELAVL3 (ELAV like RNA binding protein 3)

Decreased expression (59):
- PIK3CA (phosphatidylinositol-4,5-bisphosphate 3-kinase catalytic subunit alpha)
- PPM1H (protein phosphatase, Mg2+/Mn2+ dependent 1H)
- MMP12 (matrix metallopeptidase 12)
- TNFRSF9 (TNF receptor superfamily member 9)
- RNF19B (ring finger protein 19B)
- APOL6 (apolipoprotein L6)
- CASP7 (caspase 7)
- RCOR3 (REST corepressor 3)
- ITGB1BP2 (integrin subunit beta 1 binding protein 2)
- PCDH7 (protocadherin 7)
- BLM (BLM RecQ like helicase)
- CALB1 (calbindin 1)
- NBL1 (NBL1, DAN family BMP antagonist)
- TGFB3 (transforming growth factor beta 3)
- CROCCP3 (CROCC pseudogene 3)
- RASSF8 (Ras association domain family member 8)
- NEK1 (NIMA related kinase 1)
- UPF3B (UPF3B regulator of nonsense mediated mRNA decay)
- SCN1B (sodium voltage-gated channel beta subunit 1)
- LUM (lumican)
- CNTLN (centlein)
- NGRN (neugrin, neurite outgrowth associated)
- APOBEC3C (apolipoprotein B mRNA editing enzyme catalytic subunit 3C)
- DDX6 (DEAD-box helicase 6)
- PDLIM1 (PDZ and LIM domain 1)
- CYP4B1 (cytochrome P450 family 4 subfamily B member 1)
- NEFH (neurofilament heavy chain)
- CXCR6 (C-X-C motif chemokine receptor 6)
- ZNF274 (zinc finger protein 274)
- IRF1 (interferon regulatory factor 1)
- SGCD (sarcoglycan delta)
- DENND2A (DENN domain containing 2A)
- IFITM1 (interferon induced transmembrane protein 1)
- CDH17 (cadherin 17)
- ST8SIA1 (ST8 alpha-N-acetyl-neuraminide alpha-2,8-sialyltransferase 1)
- RNF43 (ring finger protein 43)
- TAF1C (TATA-box binding protein associated factor, RNA polymerase I subunit C)
- URB1 (URB1 ribosome biogenesis factor)
- TGS1 (trimethylguanosine synthase 1)
- CAPRIN2 (caprin family member 2)
- CDX2 (caudal type homeobox 2)
- EPHB2 (EPH receptor B2)
- IDO1 (indoleamine 2,3-dioxygenase 1)
- PIP5K1B (phosphatidylinositol-4-phosphate 5-kinase type 1 beta)
- TRAF1 (TNF receptor associated factor 1)
- AMT (aminomethyltransferase)
- TTLL3 (tubulin tyrosine ligase like 3)
- HMG20A (high mobility group 20A)
- IKBKG (inhibitor of nuclear factor kappa B kinase regulatory subunit gamma)
- DIAPH2 (diaphanous related formin 2)
- PAK1IP1 (PAK1 interacting protein 1)
- FSTL4 (follistatin like 4)
- AMPD1 (adenosine monophosphate deaminase 1)
- IL15RA (interleukin 15 receptor subunit alpha)
- LAIR2 (leukocyte associated immunoglobulin like receptor 2)
- RARRES2 (retinoic acid receptor responder 2)
- USP13 (ubiquitin specific peptidase 13)
- BRCA1 (BRCA1 DNA repair associated)
- SOX13 (SRY-box transcription factor 13)
